Screen: Regulators of GPCR signaling in U2OS
Species: Homo sapiens
Database: BioGRID ORCS
Description: Hit genes encode proteins that enable S1PR1 coupling to Beta-arrestin
Cells: U2OS (Osteosarcoma Cell Line)
Setup: Timecourse, 2 Days
Phenotype: protein/peptide accumulation
Library: SAM v1 (Zeomycin) (CRISPRa, activation, SAM (NLS-dCas9-VP64/MS2-p65-HSF1))
Format: Pool, phenotype screen
Genes scored: 23728
Analysis: MaGeCK
Hit criterion: Score.3 (FDR) < 0.9
Study: Hisano Y (2019), PMID 31147448

Hits (11):
- LPAR1 (lysophosphatidic acid receptor 1): p-Value 3.03e-05
- CAPN1 (calpain 1): p-Value 7.41e-05
- SULF1 (sulfatase 1): p-Value 0.000121
- PIANP (PILR alpha associated neural protein): p-Value 0.00016
- ACAD11 (acyl-CoA dehydrogenase family member 11): p-Value 0.000194
- DDIT3 (DNA damage inducible transcript 3): p-Value 0.000241
- NXPE3 (neurexophilin and PC-esterase domain family member 3): p-Value 0.000281
- FAM156A (family with sequence similarity 156 member A): p-Value 0.000327
- H1-7 (H1.7 linker histone): p-Value 0.000372
- PGA3 (pepsinogen A3): p-Value 0.000399
- NOL7 (nucleolar protein 7): p-Value 0.000415
